Markers Of Parahippocampal Gyrus, Bank Of The Cos In Parahippocampal Gyrus PMID22996553
Homo sapiens, Enrichr library HDSigDB Human 2021

Study: PMID:22996553
Set type: gene signatures collected for Huntington's disease research
Resource: https://www.hdinhd.org/

Genes (16):
- GRP (gastrin releasing peptide)
- ACTA2 (actin alpha 2, smooth muscle)
- LAMP5 (lysosome associated membrane protein 5)
- MYH11 (myosin heavy chain 11)
- PRL (prolactin)
- CCDC62 (coiled-coil domain containing 62)
- BOC (BOC cell adhesion associated, oncogene regulated)
- NECAB2 (N-terminal EF-hand calcium binding protein 2)
- FEZF1 (FEZ family zinc finger 1)
- AVP (arginine vasopressin)
- PLN (phospholamban)
- ACTG2 (actin gamma 2, smooth muscle)
- TYRP1 (tyrosinase related protein 1)
- MYB (MYB proto-oncogene, transcription factor)
- CAPSL (calcyphosine like)
- CD36 (CD36 molecule (CD36 blood group))
